Organism: Mus musculus
Source: Enrichr library SysMyo Muscle Gene Sets
Set type: genes differentially expressed in disease samples or models against controls
Resource: http://sys-myo.rhcloud.com/

Down-regulated or lower (216):
1700012B09Rik, 2010204K13Rik, 2810408I11Rik, Acaca, Adap1, AI467606, Aldh3b1, Alg8, Alox5, Alox5ap, Ankrd66, Anln, Apoc2, Arhgap11a, Arhgap22, Arhgef39, Arrb2, Atad2, Atp1a3, Rad54l, Aunip, Aurka, B3gnt7, B3gnt8, BC030867,
Bid, Blnk, Bst1, Btk, Cacna1f, Cad, Cbr2, Ccl2, Ccl24, Ccl7, Ccna2, Ccnd1, Ccne1, Ccnf, Ccr1, Ccr2, Cd300lf, Cdc20, Cdc45, Cdc6, Cdca7, Cdca7l, Cdca8, Cela1, Celf4,
Cenph, Cenpt, Chek1, Chil3, Ckap2l, Cks1b, Clspn, Comtd1, Coro1c, Cotl1, Csf1, Csf2ra, Cx3cr1, Daglb, Dazap1, Dbf4, Ddx11, Ddx39a, Depdc1b, Dhx34, Diaph3, Dlgap5, Dnah11, Dok2, Dscc1,
E2f1, E2f8, Ect2, Eme1, Enoph1, Ero1b, Espl1, Esyt1, Etv4, Exosc8, F13a1, F7, Fasn, Fen1, Fermt3, Fes, Fgr, Fignl1, Fmnl1, Fosl1, Foxm1, Gal, Galns, Gas7, Gba1,
Gdf3, Gla, Gm17122, Gm22620, Gmip, Gmnn, Gpr160, Gpr183, Gtse1, Haus8, Hk3, Hmmr, Hpcal1, Il4ra, Il6ra, Inpp5d, Iqsec3, Irf5, Itgam, Itgb2, Kcnab2, Kif20a, Knstrn, Lig1, Lmnb1,
Lonrf3, Ltc4s, Lyn, Map4k1, Mcm2, Mcm3, Mcm5, Mcm6, Mcm7, Me2, Melk, Mfsd6, Milr1, Mis18a, Mmp8, Mms22l, Mob3b, Ms4a8a, Mthfd1l, Mthfd2, Ncapg2, Nfe2, Nherf1, Oip5, Pa2g4,
Padi3, Pask, Pcsk9, Pepd, Pgap6, Pgcka1, Pgd, Pik3r5, Plaur, Plk1, Pola1, Pole2, Pop1, Prc1, Prr11, Psat1, Ptger2, Ptgr1, Ptpn1, Ptpre, Rasgrp4, Rcc1, Rcc2, Reep4, Rfc5,
Rfwd3, Rhog, Rnpep, Rrm2, Sgk2, Sgpl1, Sh3bp2, Ska3, Slc36a1, Slc38a7, Slc7a5, Lat2, Slc7a8, Snrpa1, Sod3, Spaca9, Spc24, Spdl1, Spi1, Stab1, Suv39h1, Syne3, Tacc3, Tbc1d9, Tkt, Tmem273,
Tmem51, Tnfrsf11a, Tnfrsf13b, Tns4, Tor4a, Tpx2, Trim28, Trip13, Tspan14, Ttk, Uhrf1, Utp20, Vrk1, Rad51, Zfp385a

Set: MGS1374 Murine male age12wk tib anterior post glycerol injection day7 v day3 GSE45577
Study: GSE45577
